# clozapine-2644

Organism: Homo sapiens
Source: Harmonizome dataset CMAP Signatures of Differentially Expressed Genes for Small Molecules
Set type: small molecule perturbation
Association: gene-small molecule associations by differential expression of gene following small molecule perturbation
Measurement: gene expression by microarray

Increased expression (98):
IGLJ3, FLOT2, NR4A2, HES2, NALF1, ZNF37BP, VWA5A, GNA14, MOCS1, NOL12, SLIT1, SH2D1A, NPTX1, RNF43, SPOCK2, A1CF, ZNF771, DMTN, TGFB1, DOK2, DUSP1, PIN1P1, STMN3, CDKAL1, HR,
LSM4, BEND5, JUN, PAX8, ELOVL5, C22orf46P, SENP7, INPP5B, TAS2R9, ONECUT2, XYLB, ELL, PHF7, BAZ1B, BIN1, CASP5, C10orf95, PTGS1, CTDSPL, RPL23AP32, LLGL1, CYTH4, CD6, FGF6, C1QL1,
COL4A1, IQSEC2, INHBC, PRKCA, COL1A1, KRT83, PRB3, POFUT1, ARHGEF10, PRKCE, CD300A, RPS4Y1, MAFF, TRAC, MARK4, SPAG8, CPNE7, FOXN2, DRC3, UBXN1, CYP4F11, ALDH1A2, CDHR2, RUNX1, TMT1A,
FH, NEB, ARHGEF17, UGT2B15, FRMPD1, ACAA2, ABCC3, LAMA4, TMCC2, SLC11A1, GABRR2, ELL2, SPTBN1, ZFP37, TDRKH, PIP5K1A, FAM184A, PPARD, NR2F6, KLK7, PARVB, AGFG2, RABGAP1L

Decreased expression (98):
- NKX3-2 (NK3 homeobox 2)
- MAP1S (microtubule associated protein 1S)
- SPINK5 (serine peptidase inhibitor Kazal type 5)
- LY6G6C (lymphocyte antigen 6 family member G6C)
- ADORA2B (adenosine A2b receptor)
- KIFAP3 (kinesin associated protein 3)
- LINC00339 (long independently transcribed non-coding RNA 339)
- ZNF573 (zinc finger protein 573)
- TICAM1 (TIR domain containing adaptor molecule 1)
- SERPINA5 (serpin family A member 5)
- SLC20A2 (solute carrier family 20 member 2)
- STEEP1 (STING1 ER exit protein 1)
- TFB1M (transcription factor B1, mitochondrial)
- SLC4A8 (solute carrier family 4 member 8)
- CEBPA (CCAAT enhancer binding protein alpha)
- CHAC1 (ChaC glutathione specific gamma-glutamylcyclotransferase 1)
- PIK3R2 (phosphoinositide-3-kinase regulatory subunit 2)
- NPFFR1 (neuropeptide FF receptor 1)
- ZBTB25 (zinc finger and BTB domain containing 25)
- POLR1HASP (POLR1H antisense, pseudogene)
- RPAIN (RPA interacting protein)
- GID4 (GID complex subunit 4 homolog)
- EMSY (EMSY transcriptional repressor, BRCA2 interacting)
- NPM3 (nucleophosmin/nucleoplasmin 3)
- ATAD3A (ATPase family AAA domain containing 3A)
- RNASEL (ribonuclease L)
- PEX26 (peroxisomal biogenesis factor 26)
- CLCN5 (Cl-/H+ antiporter 5)
- B4GALT2 (beta-1,4-galactosyltransferase 2)
- TCTN2 (tectonic family member 2)
- ZNF74 (zinc finger protein 74)
- MC1R (melanocortin 1 receptor)
- BTBD2 (BTB domain containing 2)
- KIF13B (kinesin family member 13B)
- MTRF1 (mitochondrial translation release factor 1)
- NUBPL (NUBP iron-sulfur cluster assembly factor, mitochondrial)
- QTRT1 (queuine tRNA-ribosyltransferase catalytic subunit 1)
- TYW1 (tRNA-yW synthesizing protein 1 homolog)
- ARRB1 (arrestin beta 1)
- SLC12A9 (solute carrier family 12 member 9)
- CLK1 (CDC like kinase 1)
- ITPRID2 (ITPR interacting domain containing 2)
- ANKFY1 (ankyrin repeat and FYVE domain containing 1)
- DNA2 (DNA replication helicase/nuclease 2)
- ZNF329 (zinc finger protein 329)
- POLE (DNA polymerase epsilon, catalytic subunit)
- CLASP1 (cytoplasmic linker associated protein 1)
- MED24 (mediator complex subunit 24)
- TMEM62 (transmembrane protein 62)
- ANKRD40 (ankyrin repeat domain 40)
- RARS1 (arginyl-tRNA synthetase 1)
- RNF141 (ring finger protein 141)
- FILIP1L (filamin A interacting protein 1 like)
- MVD (mevalonate diphosphate decarboxylase)
- ZMAT5 (zinc finger matrin-type 5)
- LRRC20 (leucine rich repeat containing 20)
- GMEB1 (glucocorticoid modulatory element binding protein 1)
- EHMT1 (euchromatic histone lysine methyltransferase 1)
- ADCY6 (adenylate cyclase 6)
- PHEX (phosphate regulating endopeptidase X-linked)
- PPIP5K1 (diphosphoinositol pentakisphosphate kinase 1)
- GRPR (gastrin releasing peptide receptor)
- CD79B (CD79b molecule)
- SLC68A1 (solute carrier family 68 member 1)
- LINC00115 (long independently transcribed non-coding RNA 115)
- HOOK1 (hook microtubule tethering protein 1)
- GLCE (glucuronic acid epimerase)
- SPG11 (SPG11 vesicle trafficking associated, spatacsin)
- OLFML2A (olfactomedin like 2A)
- CLDN15 (claudin 15)
- PIP5K1C (phosphatidylinositol-4-phosphate 5-kinase type 1 gamma)
- EFNA3 (ephrin A3)
- CCDC85C (coiled-coil domain containing 85C)
- ZBTB22 (zinc finger and BTB domain containing 22)
- UBXN8 (UBX domain protein 8)
- HTR1E (5-hydroxytryptamine receptor 1E)
- LYPD1 (LY6/PLAUR domain containing 1)
- PMCH (pro-melanin concentrating hormone)
- PADI2 (peptidyl arginine deiminase 2)
- TAF15 (TATA-box binding protein associated factor 15)
- MEIS1 (Meis homeobox 1)
- CHKB (choline kinase beta)
- STX1A (syntaxin 1A)
- PLEKHO2 (pleckstrin homology domain containing O2)
- AXIN1 (axin 1)
- CBX7 (chromobox 7)
- RNF121 (ring finger protein 121)
- POLL (DNA polymerase lambda)
- ARHGDIG (Rho GDP dissociation inhibitor gamma)
- ZNF770 (zinc finger protein 770)
- LIG4 (DNA ligase 4)
- KLF3 (KLF transcription factor 3)
- LGALS3BP (galectin 3 binding protein)
- SLC8B1 (solute carrier family 8 member B1)
- CTNNBIP1 (catenin beta interacting protein 1)
- PITPNM1 (phosphatidylinositol transfer protein membrane associated 1)
- MANEA (mannosidase endo-alpha)
- FBRS (fibrosin)
